Organism: Homo sapiens
Source: Enrichr library LINCS L1000 Chem Pert
Set type: genes differentially expressed after treatment with a drug or compound
Resource: https://clue.io/

Up-regulated or higher (21):
DNAJC9, MELK, PTK2B, REX1BD, TATDN2, HMBS, CDC40, CREM, RPA2, CMPK1, CNTN1, GRN, DOCK6, C5, PLXND1, EDEM3, PRPF18, CYP2A7, CPNE3, APOE, ELK4

Down-regulated or lower (13):
REEP4, IL16, RREB1, HUNK, ATP2C1, PHKA1, USP15, BEX4, BAG3, IDUA, NPDC1, NQO2, HUS1

Set: CPC005 PC3 24H-fisetinidol-10.0
